# GW-6471

Organism: Homo sapiens
Source: Enrichr library LINCS L1000 Chem Pert Consensus Sigs
Set type: genes differentially expressed after treatment with a drug or compound
Resource: https://maayanlab.cloud/sigcom-lincs/#/Download

Up-regulated or higher (241):
CFH, NLGN4X, TCN1, F12, PLAAT3, MEOX2, EIF2D, MUC5B, SNRPF, GBP2, ACBD3, ERBB2, CSRP1, LPIN1, PSAT1, DBN1, SLC38A1, REG1B, IGFBP1, SOX9, PDE4DIP, MAPK13, PTPRN2, FGFR1, CLIC1,
GDPD5, LGALS3BP, FUT8, TRIB3, ASNS, SLC19A2, SLC7A1, PNMA8A, DDAH2, ESR1, PDIA4, TFPI, TUBB2B, GTF2IRD1, DMBT1, CHRDL1, ZBTB20, AXL, GALNT10, MANF, EDN3, LAP3, COMT, IVNS1ABP, TSPAN13,
BZW2, SEC61A1, SRPRA, SELENBP1, SVIL, PCLAF, MINDY1, GALNT6, ODAM, ATP2A2, VPS72, ATF4, DDIT4, CCN2, MSRB2, PRR7, APH1A, CAPG, SERPING1, CNPY3, STK26, SULT1C2, LDOC1, DNAJB1, BDH1,
AGR2, RIOX2, ELF5, CRELD2, MXRA8, NHP2, CLCN4, RARRES1, TNFSF13, ASXL2, MANSC1, MMP7, PDLIM4, GMDS, MACF1, KIF1B, CLGN, ANXA3, KCTD14, CAPN6, PTPN11, TSKU, ZEB1, DNAJC10, CDC25B,
TSPAN4, CD48, CDC123, CAD, MCUR1, ADH1B, GALNT3, FPR1, FKBP11, CYBA, FXR1, ITPR3, FRZB, ZNF652, CLDN4, KDELR3, HK2, PDIA3, CHI3L1, GFPT1, HSPA6, USP3, MZB1, FNDC3A, PDE10A,
CDKN2C, MYC, SFRP1, CDCP1, TESC, ERP29, POLR2I, CHST15, TPD52L2, TSPAN8, PLEKHB1, RGS5, TMPRSS3, PROM1, SLC1A4, ATP8A1, KCTD12, MYO5C, TM4SF4, PLIN1, EHMT2, LXN, CORO2B, PDZD2, MFAP2,
RRP8, SNCA, ABL1, KRT18, SLC35B1, MACROD1, SLC39A8, RAP1GAP, IFRD2, MSANTD2, FZD2, PFKM, SIDT2, TFF1, JMJD1C, LTA4H, WWC1, MTHFD2, MLPH, PHGDH, QPRT, G0S2, CLDN3, CST3, EIF4EBP1,
ARHGAP29, LIPG, DGKD, DHCR7, ATP10B, DDIT3, NUPR1, FEZ1, UCK2, EIF2AK3, SYNM, ANXA6, SLC12A2, SDF2L1, IRS2, SEL1L3, S100A11, XPOT, RUFY2, ANXA5, ADIPOQ, PAFAH1B1, CKAP4, ANOS1, LAMB1,
SSR2, WIF1, CCDC86, MAGED1, EDEM1, SLC25A37, MPDZ, CFD, CUTA, IFITM2, PLK2, SUCO, PYCR1, KRT19, ABLIM1, UROD, FBLN5, XBP1, PTGIS, CTSZ, FMOD, TRPS1, LGALS4, DSE, BEX3,
REG1A, IFITM1, GAB2, PCK2, PRDX2, MGP, LAMP5, SLCO4A1, CXCL14, APOD, HOOK2, UTP14A, CHEK1, AQP1, HERPUD1, MYH10

Down-regulated or lower (249):
ACADVL, ADM, ADORA2B, AGT, AHSG, AK4, AKAP1, AKIRIN1, AKR1B10, ALDH3A2, ANPEP, AQP3, ARL6IP1, ARMC1, ATF3, ATP1B3, ATP6V1C1, BAZ1A, BCAM, BCKDHA, BEX1, BHMT, BIK, BIRC3, BRD4,
BTG2, CA2, CALB1, CASP7, CAV1, CAV2, CCL20, CCN3, CCNB2, CD177, CD74, CD83, CD9, CDH2, CDK14, CDKN1A, CEACAM1, CELSR1, CFAP298, CHCHD7, CHMP4A, CHMP5, CKB, CLCA4, CLEC11A,
CLIC4, CNOT7, COL4A3, COQ10B, COX7A1, COX7B, CPA3, CPM, CRK, CRKL, CSRP2, CST6, CST7, CTSB, CTSV, CXADR, CXCL13, CYB5A, CYCS, CYP2A6, DDX3X, DEPTOR, DIO1, DNAJA3, DNM1L,
DPY19L1, DPYSL3, ECM1, EGLN3, EGR1, EHD4, EIF1AX, EIF4A3, EPB41L4B, ERGIC2, ESRP1, FAM234B, FDXR, FGA, FGB, FGFR3, FGG, FHOD3, FKBP1B, FSCN1, FZD5, GADD45B, GATM, GDF3, GJA1,
GLDC, GLG1, GMNN, GPNMB, GPR87, GPRC5A, GRWD1, GSTA1, GSTP1, HACD1, HACD2, HECA, HMGB3, HOPX, HPGD, HSD17B6, ICAM1, ID4, IL1RAP, IL4R, ITGA6, ITGA8, JAG1, KCNK3, KIAA0753,
KLK10, KLK11, KRAS, KRT13, KRT15, KRT17, KRT6A, KRT6B, LAMP3, LBH, LOXL2, LRRC15, LSM1, LYRM2, MAF, MAGEH1, MALL, MAPK1, MDFIC, MEIS2, MID1, MKNK1, MMP1, MMP9, MOB4,
MPO, MSRA, MSRB1, NAA15, NAT1, NDFIP1, NDNF, NDUFAB1, NEFH, NEK2, NLRP2, NOTCH1, NPR3, NPTX1, NRIP3, NTS, NUDT11, OLFM1, ORM1, OSTM1, P3H2, PAX5, PCDH17, PCSK6, PCTP,
PDCD6, PDP1, PIR, PLEKHA1, PLPBP, POLR2K, POU4F1, PPP2R5E, PRSS23, PSCA, PSD3, PSTPIP2, PTP4A1, PUDP, RFNG, RGS13, RIDA, S100A10, S100A2, S100A8, S100A9, SCARB2, SCD5, SCNN1A, SDC2,
SEMA3A, SERPINB2, SERPINB9, SFTPB, SGK1, SKAP2, SLC1A1, SLC36A1, SLC47A1, SLC4A4, SLC6A8, SNX11, SPARCL1, SPINT1, SPOP, SPRR1B, SPRR2B, SPRR3, SPTSSA, SSBP3, ST6GAL1, STAR, STOM, SYK, TBPL1,
TCTA, TENT5A, TFPI2, TGFB1, THY1, TKTL1, TLE4, TMEM106B, TMEM50B, TMEM70, TOX, TP63, TPM4, TPST2, TSPAN7, TUBB6, TYW2, UBE2G2, UBE2V2, VAMP1, VSNL1, ZDHHC11, ZNF395, ZNF589
